Set: PTGER3
Species: Homo sapiens
Database: Enrichr library LINCS L1000 CRISPR KO Consensus Sigs
Set type: genes differentially expressed after knockdown, knockout, mutation or overexpression of the named gene
Resource: https://maayanlab.cloud/sigcom-lincs/#/Download

Up-regulated or higher (245):
DUSP14, GTF2H5, TM2D1, BIN1, NREP, TMEM176A, GLO1, PRF1, SFTPA2, HPGD, NMB, NSMF, ACOT9, CD84, CD58, AMT, SPRR1B, COA3, ATP11B, CD1C, BHMT, HOPX, PHLDA2, ATP6V1D, SERPINI1,
CCL5, TNFRSF11B, KRAS, IL2RB, P4HTM, EIF1AY, EPS8, MKNK1, LGALS8, TPD52L1, KYNU, LSR, CHST12, SMYD3, IFI6, SERPINF1, GALNT11, COXFA4, GTPBP8, SLC25A11, RPS4Y1, NKG7, METRN, AMACR, CHST2,
PPIC, HS2ST1, NPY, TMEM14B, GALNT1, CHAC1, EMP1, ITM2A, CEMIP, LY86, TXN, HNMT, TM7SF2, ALOX5AP, NCOA3, PLA2G2A, PGK1, SRC, GIPC1, ACTC1, RHOA, CXCL9, HPGDS, TPSAB1, SGCB,
HOXC10, CD1A, PCLAF, GNLY, SPON2, SPRR2B, HLA-DQB1, AK1, AKR1C1, RNF167, HPN, RAMP1, CD46, VKORC1, ALG6, SCAND1, TNFSF4, TLK2, AKR1C2, CYB5A, TMEM126B, CST7, PRUNE1, REEP5, GNG10,
PLXDC1, ITGB2, SERPINB6, LGALS2, CD2, SUMO1, CAMKK2, TNFRSF12A, PERP, TSPAN6, RXRA, VSNL1, ARL5A, AMDHD2, RAB25, CDKN2A, FGGY, MNAT1, POLR1D, GZMH, CHMP5, APOD, ARPC5, CTSH, TMEM158,
PHACTR2, GSAP, TPSB2, RPS5, HBD, AKAP8, KDM5D, CCR5, ARF3, GSTA4, NEK7, TACSTD2, GSTT1, AQP3, CRLF1, CD9, SELENOF, HOXC6, LYN, FAP, STAP1, ITGAE, EPHA4, HLA-DMA, KRT6A,
UBE2M, SLC1A3, S100A2, CLDN4, PGAM1, KLRK1, IFITM3, SFTPC, PLS3, COXFA4L2, GPER1, CAMK1, CITED2, SFTPD, BIN2, GPR37, MYL12A, PTGES2, KRT16, IMPA2, TMEM14A, SFTPB, SHROOM2, ARL6IP5, MPC2,
LAT2, ERMP1, NVL, RHOB, PSMD10, EML3, SLC15A2, SPINK2, COX16, MREG, PRSS8, MIF, RPA3, RIT1, AGT, SCEL, HDDC2, TCEAL1, SCGB1A1, SDHAF3, USP18, CD99, TPI1, UBL3, TMEM176B,
CXCL13, IGFBP2, ANGPT1, CA12, MRPS12, ATP6V0E2, PRDX4, DAPK1, NXT2, TMEM267, CRIP1, LIF, GZMA, DEGS1, ALDH3A2, CSTA, MMP7, RTP4, POLR2L, NEDD9, CX3CR1, MED13, SELENOT, SERPINB2, CXCL11,
NQO2, CD69, GTF2A2, ABHD14A, TIMP3, SLC27A2, CSK, CNPY3, SPTSSA, RHOH, S100A10, DLC1, ATP6V0E1, CD8A, LYRM4, COPS7A, CASP7, IFITM2, MAP7, PMM1

Down-regulated or lower (246):
A2M, ADAT1, ADD3, ADGRL4, ADIRF, AFF1, AKAP12, ALDOB, ANK2, ANKS1A, ANO1, ANPEP, ANXA3, ARFGEF1, ARG2, ARHGEF40, ARNT2, ASAP1, ASAP2, ATF3, ATF5, ATIC, ATP1A2, BCAT1, BEX4,
BHLHE41, BTG3, C7, CA2, CAB39, CAMP, CCP110, CD320, CEACAM7, CFD, CHEK1, CHP2, CLC, CLIC5, COL14A1, COL15A1, CPE, CRABP1, CRISP3, CRISPLD2, CXCL12, CXCL8, DDX21, DDX42, DLK1,
DNAJB4, DNAJC6, DTX4, EDN3, EEF1A2, EIF3A, EIF5A, ELANE, FABP1, FAM107A, FBXO11, FBXO21, FCGBP, FGFR1, FGFR2, FGFR3, FHL1, FIS1, FKBP5, FRMD4A, FTH1, GABRE, GINS4, GNA11, GNAQ,
GOLGA8A, GOLM1, GPA33, GPD1L, GPM6B, GPRC5B, GREM1, HEPH, HERPUD1, HK1, HMGCS2, HNRNPM, HNRNPU, HSD17B2, HSPA4, HSPA5, HSPH1, HYOU1, ID1, ID3, IL1R1, INSR, IRAK3, IRS2, ISYNA1,
ITM2C, JCHAIN, KCNJ16, KIF5C, KRT18, KRT20, KRT8, L1CAM, LGALS3BP, LGALS4, LRIG1, LRP4, MAGEA12, MAGEA3, MAGEA6, MAGED2, MAP4K4, MARCKS, MATN2, MBNL1, MDK, MGLL, MKNK2, MMD, MPO,
MS4A12, MS4A3, MSH2, MT1E, MT1F, MT1H, MT1X, MT2A, MYBL2, MYH10, MYH11, NANS, NAP1L2, NAP1L3, NFASC, NFIB, NLGN4X, NLRP2, NOLC1, NOP56, NPIPB3, NPTX2, NPY1R, NUCLEOLIN, NUP93,
OGN, OLFM4, OPHN1, ORC1, PABPC3, PABPC4, PADI2, PBX1, PCM1, PDCD4, PDE1A, PDIA3, PDK4, PDZD2, PEG3, PELI1, PFKFB3, PHIP, PIP5K1B, PLAT, PLIN2, PLLP, PLP1, PNMA8A, PPIF,
PPP1R16B, PRKAR2B, PROM1, PSCA, PTCH1, PTX3, QKI, RASA4, RASSF2, RBM34, RCN1, RELN, RET, RGS1, RGS5, RNF144A, ROBO1, RRAGD, SARAF, SCG3, SCG5, SCGB2A2, SCUBE2, SEL1L, SEMA6A,
SERPINA1, SFRP1, SGCE, SHCBP1, SI, SLC12A2, SLC16A5, SLC24A3, SLC26A3, SLC27A6, SLC43A3, SMARCC1, SMC1A, SORL1, SOX17, SRPX, SSPN, SST, STK10, STXBP2, SYNM, TAC1, TCEAL2, TCN1, TF,
TFDP1, TFF1, TFPI2, TFRC, TKT, TMEM255A, TPD52, UGT2B28, USP22, UTP14A, VWF, WIPI1, XK, XPNPEP1, ZBTB10, ZFAND5, ZFP36L2, ZMYND8, ZNF331, ZNF423, ZNF721
